PBK knockdown 96h HEPG2
Homo sapiens, Enrichr library L1000 Kinase and GPCR Perturbations

Set type: genes differentially expressed after knockdown, knockout, mutation or overexpression of the named gene
Resource: https://clue.io/

Up-regulated or higher (300):
LPCAT4, FSTL4, KCNMB2, LOC730227, TRMT2A, SLC9A3, EYA3, TBC1D13, KCNE1, PRDM10, DRD2, E2F4, RPS3, PHLDB1, MCM3AP, FLJ20712, ZBTB7C, RPL13, FAM153A, CTIF, ASMTL-AS1, GRIN1, TAF1C, COPS7B, TOP3B,
TRPC7, ELSPBP1, JAK3, PDZD7, BICRA, KLF15, EIF4ENIF1, MINK1, RNF8, MAPK4, VPS39, PRRC2B, SLC22A14, PKDREJ, C5AR2, CHAT, SSTR4, HEYL, NUP62CL, KCNC1, NOS1, SLC19A4P, PHF2, RPL31, PAX1,
PRUNE1, RPL37, LYN, HCN4, NUCLEOLIN, DTX3, PCDHGA9, ZNF391, TBX6, NEIL1, EGF, SLC7A4, SMNDC1, DNM2, RAX, INPP5E, SLC5A2, NDST3, LOC440792, PTCH2, DLGAP2, LINC03124, DUSP7, KDM8, ERICH1,
PIAS2, CCP110, NPFF, LOC157562, NDUFAF5, UBE2D2, BTN2A3P, MGAT3, TMEM59L, ASIP, GSK3A, KIF17, MBTPS1, CNR1, ZCCHC14, PCDHGA11, IGHG1, RXFP3, CSNK1E, MAPK8, CPSF4, MMP27, FRS3, RCVRN, TCP11,
MED12, ZNF205-AS1, TRIP11, EDRF1, PLA2G2E, ZBTB14, TBX1, SUGP1, NF1, USP21, FKBP6, HINFP, ZNF74, ARHGAP33, IFNA21, CCDC33, EPB41L1, PIP4K2B, GUCY1A2, UBR7, TAF4B, DLG3, ZFR2, FFAR3, TGFB3,
ST6GALNAC2, LMTK2, DNAH9, GPR137, DGCR8, RNF44, KHDC4, NEK9, CHRNA6, CACNA1B, GRM5, MPPED1, MARK4, CDH9, DXO, CEACAM4, CHPF2, FBXO41, SPIN2A, WNT2B, AVPR1B, ITPK1, B3GALT5, HCFC1, SP2,
GUCA1A, ABCD4, IDUA, CRYBB2P1, KCNE2, NR2F6, KCNC3, MADD, THRA, BTF3, HSPA4, IL22, TEX13B, GAS8-AS1, DYRK1A, TREH, MAPK13, CAPN10, CACNA1I, RBMY2FP, ZNF79, SAA3P, KRTAP5-9, NRXN2, RIMS3,
TSNAXIP1, SYK, SETDB1, XCR1, RFX1, LOC441601, R3HCC1L, KIR2DS4, GALR2, MTNR1A, MTHFSD, CRTC1, CPLANE2, RECK, PPP2R5C, PRKAR1B, GAB1, ZNF280B, SNRNP70, MIP, ABHD8, BTNL3, C3orf36, KATNIP, PDHA2,
GPATCH4, FBXO38, RBMXL2, PRKACA, KIT, CPNE7, ADAM5, SLC6A9, MAU2, BAZ2A, MTOR, PHF3, PATZ1, TPT1P8, VPS33A, PPIL2, AGFG2, CPSF1, ADAM22, FUBP1, RUNX1, TUT4, OR7C1, SLC34A1, FOXD3,
KCNB2, PAX7, TAB1, HOXB8, URB1, SCAND2P, MCF2, SLC66A3, LY6G6E, CASS4, ZNF839, CDK20, THRB, ZNF510, RPL28, LOC441204, KANSL3, GUCY2F, KLHL35, TBC1D2B, NPVF, CRYBG2, NUP153, SBF1, KCNV2,
USP29, BLTP1, GABRA4, SMPD2, TEX13A, INTS14, HYDIN, RTF1, MC3R, PAK6, ACKR5, MC2R, KSR1, RRS1, FOXH1, AQR, PSPN, ADCY6, LZTR1, KCNA1, G6PC2, DGCR2, DRC11, WNT6, OR2S2,
OR5I1, OR10H3, CYLC1, CRYBA4, PDE1B, KMT2D, LRRC41, H6PD, LCOR, PIK3R4, SIN3B, WDTC1, CDK10, HCG4B, ZC4H2, CFAP74, GPR50, KAT2A, CNNM1, ANKRD26, NAA40, PRRG3, TAF6L, LOC100506571, WIF1

Down-regulated or lower (300):
AARSD1, ABI2, ACSL6, ACSM1, ADPRM, ADRA1A, ADRA1D, ADRB1, ALDH7A1, AMBN, AP2S1, AP4E1, AP4S1, ARHGEF12, ARNT, ATF7IP, ATG101, ATP6V0B, ATP6V1D, B2M, BLOC1S1, BLTP3B, BLVRA, BLZF1, BPESC1,
BPNT1, BTBD7, BUD31, C1orf50, CABP2, CACNA2D1, CALCR, CASQ1, CBARP, CCAR2, CCDC102B, CCDC106, CCDC85B, CCN2, CDH20, CDKN2D, CDY1, CGGBP1, CHRNB3, CHTOP, CLDN9, CLN8, CMKLR1, CMKLR2, CNGB3,
CNOT9, CNTNAP3B, COIL, COPB2, COX6C, CPLX2, CRYBA1, CSN1S1, CSNK1G1, CSPG5, CSTF1, CYP2A7P1, CYP7B1, CYRIB, DCAF17, DCAKD, DCTPP1, DDI2, DNAJC16, DNAJC8, DPY19L1P1, DRG1, DSTYK, DTNB, E2F6,
EIF4E2, EIPR1, ELOA2, EMC3, EMC9, ENOSF1, EPO, ETV1, ETV3, EXOC6B, EXOG, EXTL1, FASTKD2, FBXO4, FGF17, FGF23, FLJ21369, FN1, FOXD2, FOXE3, FOXJ3, GBX2, GCC1, GDF15, GGCX,
GLRA1, GMNN, GOLGA4, GPR107, GPR25, GREB1, GUCY1B2, H2AC15, H2AC18, H2BC11, H2BC15, H4C13, HABP4, HOXD9, IDI2-AS1, IFNA2, ISG20L2, ITCH, KAZALD1, KCNC2, KCTD7, KHDRBS1, KIF24, KIR3DX1, KLHL28,
KNL1, KPLCE, KPNA1, KRT8, KRTAP2-4, LDLR, LILRB3, LLPH, LOC1720, LOC51145, LOC729164, LRCH3, LRRFIP2, LSM3, MAL, MAP2K7, MED18, MED27, MED8, MROH9, MRPL20, MRPL41, MRPS11, MTCL2, MTRF1L,
MYEF2, MYH13, MYO10, MYO5A, N4BP2L1, NAA50, NAGLU, NBR2, NIN, NMRK2, NOP14-AS1, NPC1, NTN3, NUDT7, NUP85, OAZ1, OPRM1, OR10C1, OR11A1, OR1A1, OR2F2, OR2H2, ORC4, OSGIN2, PARL,
PBOV1, PCDH11Y, PCDHGA8, PCMT1, PCSK6, PCYT1A, PDC, PDE12, PDE6C, PEX13, PEX16, PHAF1, PHC3, PHLDA2, POLR2I, POLR2J4, POLR3K, POMP, POP7, POU3F4, PPP6R3, PPY2P, PREX2, PRO2964, PRR13,
PSMB4, PSMB5, PTPRS, PURG, RAE1, RASAL2, RBP3, RFPL1, RIOK3, RNASEH1, RNFT1, RPA1, RPL24, RPL27, RPL30, RPL35A, RPL39, RPL7, RPL9, RPLP0, RPLP1, RPLP2, RPS15A, RPS2, RPS20,
RPS23, RPS27, RPS27A, RPS7, RPSA, S100A13, SCTR, SEC13, SENP5, SGCA, SLC11A2, SLC25A16, SLC35A2, SLC35F6, SLC4A1AP, SLCO5A1, SMAD9, SMARCC1, SMIM2, SND1-IT1, SNRPA1, SOX14, SPAG7, SPRYD7, SQSTM1,
SRP72, SRRD, SS18L2, STAMBP, STAT3, STUB1, STX4, SYNPO2L, TAF9B, TCHH, TEX41, TFG, TFIP11, THADA, THAP3, THOC5, THTPA, TIMM17A, TIMP1, TINF2, TLE6, TLL1, TMA7, TRA2B, TRADD,
TRBV10-2, TRPC5, TRPM8, TSR2, TSR3, TTC1, TTC19, TUBA1A, UBE2I, USH2A, USP32, USP49, VAX2, VN1R1, VPS50, WNT3, XYLB, YIPF6, ZFPL1, ZMYM5, ZNF174, ZNF234, ZNF442, ZNF674, ZNF696
